# CPC020 PC3 6H-BRD-K11558771-10.0

Organism: Homo sapiens
Source: Enrichr library LINCS L1000 Chem Pert
Set type: genes differentially expressed after treatment with a drug or compound
Resource: https://clue.io/

Up-regulated or higher (67):
- GAB2 (GRB2 associated binding protein 2)
- DUSP22 (dual specificity phosphatase 22)
- C2CD2L (C2CD2 like)
- ASPN (asporin)
- CDC27 (cell division cycle 27)
- PAX8 (paired box 8)
- ETV2 (ETS variant transcription factor 2)
- ATN1 (atrophin 1)
- ADK (adenosine kinase)
- STK10 (serine/threonine kinase 10)
- ACO2 (aconitase 2)
- CTTN (cortactin)
- RELB (RELB proto-oncogene, NF-kB subunit)
- LOXL1 (lysyl oxidase like 1)
- EGFR (epidermal growth factor receptor)
- CD81 (CD81 molecule)
- ANKRD12 (ankyrin repeat domain 12)
- GAR1 (GAR1 ribonucleoprotein)
- AOX1 (aldehyde oxidase 1)
- ITCH (itchy E3 ubiquitin protein ligase)
- PRY (PTPN13 like Y-linked)
- EPAS1 (endothelial PAS domain protein 1)
- GNB5 (G protein subunit beta 5)
- DNAH3 (dynein axonemal heavy chain 3)
- TAF7L (TATA-box binding protein associated factor 7 like)
- SNHG20 (small nucleolar RNA host gene 20)
- EFCAB11 (EF-hand calcium binding domain 11)
- PVALB (parvalbumin)
- GRK6 (G protein-coupled receptor kinase 6)
- AGL (amylo-alpha-1,6-glucosidase and 4-alpha-glucanotransferase)
- DST (dystonin)
- EXT2 (exostosin glycosyltransferase 2)
- VAV3 (vav guanine nucleotide exchange factor 3)
- LAMA3 (laminin subunit alpha 3)
- ABHD4 (abhydrolase domain containing 4, N-acyl phospholipase B)
- CHRDL1 (chordin like 1)
- JAG2 (jagged canonical Notch ligand 2)
- ADPRH (ADP-ribosylarginine hydrolase)
- APEH (acylaminoacyl-peptide hydrolase)
- MKNK1 (MAPK interacting serine/threonine kinase 1)
- DPT (dermatopontin)
- AOAH (acyloxyacyl hydrolase)
- DAG1 (dystroglycan 1)
- ADH5 (alcohol dehydrogenase 5 (class III), chi polypeptide)
- APOE (apolipoprotein E)
- CDO1 (cysteine dioxygenase type 1)
- APBB2 (amyloid beta precursor protein binding family B member 2)
- CDC14B (cell division cycle 14B)
- FAHD2A (fumarylacetoacetate hydrolase domain containing 2A)
- FMO2 (flavin containing dimethylaniline monoxygenase 2)
- GABBR1 (gamma-aminobutyric acid type B receptor subunit 1)
- EIF1AX (eukaryotic translation initiation factor 1A X-linked)
- AP3S2 (adaptor related protein complex 3 subunit sigma 2)
- COL11A1 (collagen type XI alpha 1 chain)
- EIF2B3 (eukaryotic translation initiation factor 2B subunit gamma)
- MPIG6B (megakaryocyte and platelet inhibitory receptor G6b)
- CCNA2 (cyclin A2)
- PRR5 (proline rich 5)
- TMEM230 (transmembrane protein 230)
- CCDC144A (coiled-coil domain containing 144A)
- ADAM23 (ADAM metallopeptidase domain 23)
- PVR (PVR cell adhesion molecule)
- POLD4 (DNA polymerase delta 4, accessory subunit)
- MBTPS1 (membrane bound transcription factor peptidase, site 1)
- APMAP (adipocyte plasma membrane associated protein)
- PLS1 (plastin 1)
- SDHB (succinate dehydrogenase complex iron sulfur subunit B)

Down-regulated or lower (37):
- ADAM22 (ADAM metallopeptidase domain 22)
- AGER (advanced glycosylation end-product specific receptor)
- AKAP13 (A-kinase anchoring protein 13)
- APBB2 (amyloid beta precursor protein binding family B member 2)
- ATAD3A (ATPase family AAA domain containing 3A)
- ATP2A3 (ATPase sarcoplasmic/endoplasmic reticulum Ca2+ transporting 3)
- BBS4 (Bardet-Biedl syndrome 4)
- BMP4 (bone morphogenetic protein 4)
- BTBD8 (BTB domain containing 8)
- CCHCR1 (coiled-coil alpha-helical rod protein 1)
- CD7 (CD7 molecule)
- CGA (glycoprotein hormones, alpha polypeptide)
- CUL9 (cullin 9)
- DDX6 (DEAD-box helicase 6)
- DHX29 (DExH-box helicase 29)
- DMAC2L (distal membrane arm assembly component 2 like)
- EIF4G1 (eukaryotic translation initiation factor 4 gamma 1)
- ELAVL1 (ELAV like RNA binding protein 1)
- GLUL (glutamate-ammonia ligase)
- GSTM3 (glutathione S-transferase mu 3)
- HBB (hemoglobin subunit beta)
- HOXA10 (homeobox A10)
- IL6ST (interleukin 6 cytokine family signal transducer)
- ITCH (itchy E3 ubiquitin protein ligase)
- KAT8 (lysine acetyltransferase 8)
- NHLRC2 (NHL repeat containing 2)
- PCMT1 (protein-L-isoaspartate (D-aspartate) O-methyltransferase)
- PPFIBP2 (PPFIB scaffold protein 2)
- PPIA (peptidylprolyl isomerase A)
- PPID (peptidylprolyl isomerase D)
- PPP1R7 (protein phosphatase 1 regulatory subunit 7)
- PREPL (prolyl endopeptidase like)
- S100A13 (S100 calcium binding protein A13)
- SKP1 (S-phase kinase associated protein 1)
- SPEN (spen family transcriptional repressor)
- TRIB1 (tribbles pseudokinase 1)
- ZNF287 (zinc finger protein 287)
